Set: CPC017 A549 24H-mibefradil dihydrochloride-10.0
Species: Homo sapiens
Database: Enrichr library LINCS L1000 Chem Pert
Set type: genes differentially expressed after treatment with a drug or compound
Resource: https://clue.io/

Up-regulated or higher (106):
CRBN, CLEC1B, GMNN, CIZ1, ENPP1, BACH2, TRIM2, GPR12, CCR9, CFAP45, CCDC144A, KAT8, IL1A, EDA, NR4A3, ABCC6, CACYBP, CASP6, AMZ2, NRF1, CD81, CCKAR, CDC14B, ARID3B, IL16,
COL1A1, CR2, ANKRD12, EPAS1, KRT31, ABL1, ALDOA, AAK1, EPM2A, CDC20, ARHGAP28, ABI2, MBNL2, CASKIN2, CHRDL1, CLTA, TAX1BP1, DNAJC6, MSH6, DLGAP1, BUB1, GTF2E2, CACNA1D, KIAA0509, ITGA8,
GNPAT, PLS1, CDS2, GHR, CLPX, PRR14, TAPBPL, CHMP3, BMP3, CHRND, USP14, CLN3, CA12, BATF, GNB5, CIAPIN1, NAXD, CDK2, CLCN7, WSB1, ADRA1A, FAM53C, CRISP1, IDUA, CYP1A2,
STK10, EP400, CREB1, CEP104, DSG2, DNAJC9, CBFA2T2, RAD23A, EFCAB11, KCNH6, ALDH9A1, KNG1, ADAP1, COG2, AGPAT5, TRIM13, IQSEC3, ANK1, DDX4, ALMS1, ADCY9, EP300, ASCL1, L1CAM, CCL8,
CDC14A, CDHR1, PTGDR, NOTCH1, KCNJ5, HHLA1

Down-regulated or lower (32):
- CYP2A6 (cytochrome P450 family 2 subfamily A member 6)
- KHDRBS3 (KH RNA binding domain containing, signal transduction associated 3)
- RPP38 (ribonuclease P/MRP subunit p38)
- DHRS11 (dehydrogenase/reductase 11)
- ACSBG1 (acyl-CoA synthetase bubblegum family member 1)
- KAT7 (lysine acetyltransferase 7)
- ANXA11 (annexin A11)
- ADCK2 (aarF domain containing kinase 2)
- FAM149B1 (family with sequence similarity 149 member B1)
- ZNF821 (zinc finger protein 821)
- ATP8B2 (ATPase phospholipid transporting 8B2)
- JAG1 (jagged canonical Notch ligand 1)
- RNH1 (ribonuclease/angiogenin inhibitor 1)
- ZNF83 (zinc finger protein 83)
- PRPF18 (pre-mRNA processing factor 18)
- HESX1 (HESX homeobox 1)
- OXCT1 (3-oxoacid CoA-transferase 1)
- AURKA (aurora kinase A)
- PTPN21 (protein tyrosine phosphatase non-receptor type 21)
- GP9 (glycoprotein IX platelet)
- DEPDC5 (DEP domain containing 5, GATOR1 subcomplex subunit)
- DRAM1 (DNA damage regulated autophagy modulator 1)
- ARL4C (ARF like GTPase 4C)
- GABRR2 (gamma-aminobutyric acid type A receptor subunit rho2)
- CD7 (CD7 molecule)
- TOP2A (DNA topoisomerase II alpha)
- ST7 (suppression of tumorigenicity 7)
- ECEL1 (endothelin converting enzyme like 1)
- BOP1 (BOP1 ribosomal biogenesis factor)
- TNIP1 (TNFAIP3 interacting protein 1)
- ZNF862 (zinc finger protein 862)
- CDK10 (cyclin dependent kinase 10)
